Organism: Homo sapiens
Source: Enrichr library LINCS L1000 Chem Pert Consensus Sigs
Set type: genes differentially expressed after treatment with a drug or compound
Resource: https://maayanlab.cloud/sigcom-lincs/#/Download

Up-regulated or higher (247):
ABCD3, ABCG2, ABHD6, ACTA2, ADCY9, AGTPBP1, AMIGO2, ANOS1, AP3S1, APLP2, APOD, AQP3, ARHGAP29, ATOX1, ATP6V0D1, BPHL, C3, C7, CAV2, CCNA1, CCND3, CCNG2, CD14, CD9, CDK5RAP3,
CDKN1A, CEMIP, CEMIP2, CFD, CHST15, CKB, COL1A1, CP, CPA3, CPB1, CPM, CRABP1, CRABP2, CREG1, CRISPLD2, CRK, CSRP1, CX3CR1, CXADR, CXCL14, CXCR4, CYB5A, CYB5R1, CYB5R3, CYP26B1,
DCLK1, DCTN3, DIPK1A, DOCK4, EDN3, EDNRB, EEF1A2, EFEMP1, EFHD1, EFR3A, ENAH, EPB41L2, EPHA3, EPHX1, F2RL1, FABP7, FBLN2, FDXR, FGF13, FGF9, FIG4, FN1, FXYD2, G0S2, GALNT2,
GALNT6, GCA, GDF15, GDPD5, GLRX, GM2A, GNAL, GNPTAB, GPD1L, GPM6B, GPNMB, GPRC5B, GSTA4, HEBP1, HERC5, HEY1, HLA-DRA, HLTF, HMG20B, HPCAL1, IDI1, IFI27, IFI30, IFI44, IFI44L,
IFI6, IFIT1, IFT57, IL32, IL33, IMPA2, INHBA, INHBB, INSIG1, INTS8, ISG15, JAG1, JPT1, KAZN, KCTD12, KIF5C, KRT23, KRT81, LAPTM4B, LEF1, LGALS1, LIMCH1, LIPA, LMO3, LPAR6,
LTA4H, LUM, MARK4, MCAM, MEST, METRN, MKNK1, MKNK2, MLF1, MLLT3, MMD, MMP7, MPZL1, MS4A1, MT1X, MT2A, MX1, MXRA7, NCOA3, NDNF, NDRG1, NFIB, NLRP2, NME5, NOTCH2,
NOTCH2NLA, NPC1, NQO2, NTS, OLFM4, OSBPL10, OSBPL8, OSR2, PADI2, PALLD, PAM, PAPSS1, PAPSS2, PDGFC, PDLIM3, PDP1, PEG10, PELI1, PIK3R3, PLEKHB1, PLIN2, PLK2, PLPP2, PLS1, PNMA8A,
POLG2, POLR1D, POLR2L, POLR3G, PPA1, PPIC, PRKACA, PRKACB, PRKAR2B, PSAP, PSMD2, PTGDS, PTPN1, PTPRE, PTPRK, QPCT, RAB11FIP1, RAB29, RASGRP2, RBM47, RCAN1, RGS2, RHOB, RND3, RPS6KA1,
RRAGA, RRAS, RSU1, RTN2, RUVBL2, SCPEP1, SEC14L1, SERPINA5, SERPINB5, SERPINB9, SERPINE2, SH3BP5, SKAP2, SLC25A4, SLC46A3, SLPI, SMARCD3, SMYD3, SPA17, SRPX, STAT1, STX7, STXBP1, SYNM, TBPL1,
TCEA2, TES, TFPI2, TGFBI, THEMIS2, TIMP1, TLE1, TMEM45A, TNC, TNFSF10, TNNT1, TPD52, TRPS1, TSPAN13, TUBB2A, TUBB2B, TUBB4A, UBE2L6, UBE3C, WASF3, WWTR1, ZNF277

Down-regulated or lower (246):
ACAT2, ACP2, ACYP2, ADI1, ADIRF, ADNP, AK4, AKAP8, ALDH3A1, ALDH5A1, ALDOA, ANKRD10, ANP32B, APOBEC3B, ARHGEF2, ATAD2B, ATF1, ATF5, AVEN, BAG1, BCLAF1, BDH1, BEX1, BHLHE41, BHMT,
C2, CASD1, CBFB, CCDC59, CCL2, CCNA2, CCNB2, CCNT2, CDKN1B, CDKN2C, CDV3, CEBPG, CERS2, CLIC1, CLIC2, COMMD4, CRTAP, CRTC3, CTPS2, CYBRD1, DDIT4, DEK, DERL2, DHRS3, DLG5,
DMD, DNAJB12, DNAJC2, DNAJC7, DOCK10, DSG2, DUT, DXO, EAPP, ECPAS, EGFL6, EIF4A1, EIF4G2, ELF4, EPCAM, ETS2, FBXO11, FBXO7, FBXW4, FGFR2, FHL2, FIS1, FOSL1, FOSL2, FOXD1,
FOXM1, FXYD3, FZD7, GABPB1, GATAD1, GBE1, GINS3, GOLM1, GPX2, GREB1, GTF2IRD1, HACD2, HDGF, HDGFL3, HIVEP1, HMGB2, HMGCS2, HMOX1, HOXB2, HOXB6, HOXB7, HOXC6, HTR2B, IFRD2, IL15RA,
IRAK1, IRS2, JAM2, KDM5D, KEAP1, KHNYN, KIAA0753, KIF4A, KRT13, LANCL2, LIPT1, LOX, LRIG1, LRRC41, MAIP1, MAP4K4, MAST4, MCM2, MCM5, MCM9, MDK, MECOM, MED1, MEIS2, MEPCE,
MGST2, MLLT11, MPDU1, MRPL9, MRPS16, MRPS30, MSL2, MSRA, MTA1, MTMR2, MUC16, NFE2L2, NFKB1, NFKBIA, NME4, NMI, NNT, NPY, NSMAF, NUP62, OLR1, P4HTM, PAIP1, PCBD1, PDIA3,
PDLIM4, PDZD2, PHF2, PMF1, POGK, POLA2, POLE2, PON2, PPIF, PRC1, PSAT1, PSMB6, QPRT, RAB15, RAD23B, RBM22, RBM39, RBM48, RGS1, RGS5, RPL10, RPS4Y1, SCAND1, SENP6, SET,
SETD6, SGPL1, SH2D4A, SHMT2, SIAH2, SLC16A1, SLC19A1, SLC20A1, SLC25A13, SLC27A2, SLC35B1, SLC35D1, SLC38A1, SLC7A11, SLCO1B3, SMAD3, SORL1, SPAG7, SPATS2L, SPRR3, SPRY2, SRSF7, ST7, STAG1, STAG2,
STC2, STMN1, SUSD5, SUV39H1, TACC2, TARP, TBL2, TBX2, TDO2, TGOLN2, TLK1, TLK2, TMOD1, TMPO, TMPRSS4, TMT1A, TNFRSF11B, TNFRSF17, TOPBP1, TOR1A, TP53, TP53I3, TRAF1, TRIP6, TSC22D3,
TXNDC15, TYMS, UBE2E3, UBE2J1, UBE3A, UFC1, UGDH, UPF3B, UPK3B, VBP1, VRK2, WTAP, XBP1, ZBTB35, ZBTB38, ZC3H7A, ZFP36L2, ZHX2, ZNF282, ZSCAN31, ZW10

Gene list: Givinostat
